KCNJ6
Homo sapiens, Harmonizome dataset LINCS L1000 CMAP CRISPR Knockout Consensus Signatures

potassium channel, inwardly rectifying subfamily J, member 6. This gene encodes a member of the G protein-coupled inwardly-rectifying potassium channel family of inward rectifier potassium channels. This type of potassium channel allows a greater flow of potassium into the cell than out of it. These proteins modulate many physiological processes, including heart rate in cardiac cells and circuit activity in neuronal cells, through G-protein coupled receptor stimulation. Mutations in this gene are associated with Keppen-Lubinsky Syndrome, a rare condition characterized by severe developmental delay, facial dysmorphism, and intellectual disability. [provided by RefSeq, Apr 2015] (NCBI Entrez Gene Database, 3763)

Link: https://ncbi.nlm.nih.gov/gene/3763
Set type: gene perturbation
Association: gene-gene associations by differential expression of gene A following perturbation of gene B
Measurement: gene expression by L1000 assay

Increased expression (250):
IGFBP2, SMC1A, GAPDH, LTF, GSTA1, PAK1, SERPINA1, NUSAP1, FABP7, PLCB1, PRKCA, GATM, IQGAP2, OLFM4, ATP1A1, ANXA6, ALDH1A2, XIC, NTS, PCP4, RAD23B, DLGAP5, LAPTM4B, KIF15, PRMT1,
TRMT5, MMP12, ENO1, SRD5A1, AKR1B10, LGR5, TAF15, KIF20A, FBXO11, LGALS13, AP1S2, CCNA2, SLC47A1, PSIP1, LMNB1, SUZ12, GABRP, NES, DKK1, SRSF1, PNMA2, PGD, ALB, GANAB, CSRP3,
DPYD, BMP4, SPC25, KIF11, HMGB2, ARID4A, TUBB2A, CAPZB, PAH, BIRC5, NIBAN1, NEK2, CDH2, MGP, WFDC2, PGAM1, HNRNPA0, NUCKS1, TAF9B, COL1A2, BEX1, PRKDC, IGFBP1, INSIG1, GSTA4,
SNX7, RNF167, ANXA5, HP, HMMR, TMX4, KCNMB1, CDC42EP3, PBX1, DMD, MGAM, KRT13, NEIL3, SNRPB, PKM, PLEKHB1, TOX, ALDH3B2, FOXG1, GRIA2, FLNA, ASPM, NHERF1, DPYSL2, U2AF1,
ENO2, CD69, NLGN4X, TMEM38B, OIP5, DPY19L2P2, NCKAP1L, LRIG1, HMGN2, RRM2, APOC3, DLST, EPAS1, CEP55, LBR, MTTP, SUPT16H, PRUNE2, TPI1, SEC23A, MSX1, KRT15, PRR7, OGN, AFP,
PRPF19, CLU, NDP, CDC42EP4, RRAGA, IKBKE, MMRN1, ADH5, AK4, ACOX2, LTA4H, APOB, GLUL, MATN2, TMED9, PGC, RFC2, SMC2, PSPH, B4GALT6, KHK, FUS, ANP32E, KIF18B, PACSIN2,
ARHGAP26, CAPRIN1, HADHA, COPA, PTN, NTRK2, POLE2, CLEC2D, TBL1X, RMI1, DLK1, CTNNAL1, APOBEC3B, DEFA5, PDIA3, SHMT2, XRCC6, DBF4, PACSIN3, YEATS4, AURKB, CAPN6, SLC2A2, APOA2, SAXO6,
SPAG5, UNC119B, GAS2, BUB1, GPI, DEFA6, FABP1, DZIP1, ALDOB, TYMS, GLOD4, ORM1, FBXO5, ACP6, PKIA, MOXD1, SERBP1, RAB5C, ACTL6A, SI, ACTB, SLC37A4, NDC80, TNIK, SYT11,
TOP2A, RESF1, TMA16, USP1, MAD2L1, CDK1, BCAT1, HNRNPC, G6PC1, SET, PXMP2, ALDH1A1, F12, STMN1, CDKN3, RXRA, SKIC8, TARDBP, HMGB1, SLC16A1, GTF2H4, HMGN5, SF3B3, RBL1, CALML4,
MAGED1, FGG, CAND1, RAD51AP1, TMPO, APPL1, RBBP4, UQCRC2, DCPS, PSRC1, CES1, GPM6B, KIF18A, XPO7, NPM3, AP2M1, KIF1B, FGFR3, PFKL, COQ2, KIF5C, GGH, SYNM, MKI67, EIF4A1

Decreased expression (249):
MAP7 RND3 PLAAT3 IFI27 CXCL14 IFI6 RPS4Y1 TFPI2 DNAJA3 MX1 H1-2 WDR7 HSPA1A LSM5 MT1M TRIM22 ADIRF NNMT GNAI1 PPARG AMIGO2 IRF7 HOPX EIF1AY ISG15
LXN DOCK9 MIR22HG TIMM22 INHBA ARHGAP29 ZMAT3 MGLL FABP4 CDKN1A CD36 MICAL2 KLF6 KDM5D SEMA3C DDX21 HSPB8 MT1F RPS27L LIMCH1 UCP2 PRRG1 CRYAB ZNF91 MT1X
H2AC6 HTRA1 SIK1 SLC20A1 GDF15 SLC38A1 GADD45A NXN MVP GPRC5A PERP THBS2 MT1G HMOX1 HBD IFIT1 CD55 GJA1 IFI44L IER5 OPTN SLC31A2 NUPR1 DUSP5 G0S2
FN1 PXDC1 RAP1GAP2 ASS1 CFB TPD52 IPO13 KLK10 SCUBE2 AMOTL2 BTG2 AKAP8 MMP9 STUB1 SCGB2A2 TBC1D9 SEPTIN4 RRAGC DCN FHL2 SLC30A1 ADM HTATIP2 TSPAN13 TAP1
CASP10 LDOC1 IFIT3 KLK5 CXCL13 QPCT AZGP1 SLC38A2 ADAMTS1 H2BC12 GREM1 TTC39A DDX3Y ADIPOQ ATF3 IRS1 MAP1LC3B H2BC5 AREG ATP6V1D CA2 SNAI2 FTH1 SCGB1D2 NVL
PPL SOWAHC WWC1 BEX4 TUFT1 VAMP8 NT5E UPK1B PLAU FILIP1L CXCL10 MAF PRSS23 APOD DNAJB2 DNAJC12 DHRS9 ACOT13 AHNAK SERPING1 ISG20 ANXA1 AHR ZBED2 MX2
SHC1 WIPI1 OAS1 SKAP2 COL5A2 GAS6 CCNE1 AVPI1 ABCA8 DKK3 EZR COL10A1 GNG11 UROD NUAK1 RASGRP3 TSC22D2 UBE2L6 PTS HSPA2 MXRA5 COBLL1 OSBPL3 SGK1 PIK3IP1
PLSCR3 MAN2A1 MT1H TSPAN1 DEFB1 MYC FLRT3 MT1HL1 WSB1 IFI44 GBA1LP TIPARP APOL1 ELK3 RGS16 RIPK2 YPEL5 STAT1 NEBL BID MRPL18 RHBDF1 TMEM140 PTK2 DNAJC6
CXCL9 KLF4 CXCL8 CLIC5 CCL19 LUM BLNK MT1E BCAS1 PLAAT4 RGCC BIK PDPK1 PTP4A1 PMAIP1 SEMA5A TIMP3 UFM1 RHOD REXO2 NME4 IL1B SASH1 RBM47 POLDIP2
RBMS1 OSBPL1A BICC1 MYO6 ZC3H12A CTSD OAS3 LCN2 BAMBI RFTN1 TNFRSF10B CLTB MYRF IL6 S100A14 BCAR3 GRB7 EIF5B IGF1R KRT7 MT2A AKR1C2 ITIH5 LYPLA1
